Organism: Homo sapiens
Source: Enrichr library L1000 Kinase and GPCR Perturbations
Set type: genes differentially expressed after knockdown, knockout, mutation or overexpression of the named gene
Resource: https://clue.io/

Up-regulated or higher (300):
CLCN7 INO80B KPNA3 NME6 TBC1D1 RIF1 MT4 ATP8B2 SLC22A13 RLBP1 CHRNB4 HUS1 SLC20A2 KIF25-AS1 PDCD2 GTPBP3 PAX8 IL18BP RARS2 TICAM1 ALS2CL RBM19 RRP1 CDKAL1 TSGA10
ELL ABL2 CEP250 ANKMY1 MROH9 CAPN10 CAMKV NPAS2 FAM20B LOC100129648 ADGB BTG4 GUCY1A2 BLK TRMT1 NFKB2 CDH20 RAP2B IFNW1 GRIN2C BOP1 SLC6A11 GPR39 DRD4 SHOX
AQP7 SPEF1 KCNH4 BMP3 CPLX2 ST20 DRD2 R3HDM1 GPR3 DDX19A TOP3B IL22 RPL23AP53 AP4S1 ATF7 WNT8B GCGR SH2D3C CCT8L2 INPP5D RB1 FLJ20712 MED31 NRP2 UPF1
ZNF154 MCM3AP NRF1 RPS24 SFSWAP MTNR1B LETM1 SBF1 PKNOX1 MFNG MAU2 CRYBA4 DUX4L8 DTNB JAK3 VAC14 DNAAF8 PDPR IL19 MAFK TCOF1 HS3ST3B1 KRI1 TRBV10-2 KRTAP5-8
KDM4D GTF3C5 SLC6A6 ULBP1 RECQL4 FAM66D ATXN3 PREX2 RFX3 KIF2A PCYT1B URB1 CCDC57 MEP1B SNX15 HECTD3 ABCC9 NCOA3 HTR1A TBC1D8 MAST2 SCRN3 PKDREJ RNF216 FRMD1
TBL1Y MAPK8 LRCH3 AKAP4 FRK DDX18 CFAP70 LAMA3 FSCN2 DCC SSTR1 ASMT QSER1 APC2 CRLF2 RGR TREH ZNF79 GJA9 DRICH1 GNL3LP1 SQSTM1 NR2C2 DLX6 CYTH3
NT5M DIAPH2-AS1 TAF1 KIF26B SZT2 IMPG2 SLC9A3 PLPBP ATP6V0A2 AARS1 IFNA6 IDE LOC100131510 PIK3C3 ATXN8OS PCYT1A MOB1A OR2S2 DCAF17 KRT83 GLRX3 NPY2R SLC25A16 SLC67A2 SSTR4
TMEM242 NSUN5 CDKL1 NYX FAM120A SLC10A2 FASLG SCAND2P LRRC37BP1 FAM86C1P IFNA10 ADM2 ESR1 OSBPL7 PPRC1 MAGEB3 POM121L2 LMTK2 DHX30 MBD2 CRHR1 SLC39A9 HLA-DOA CMKLR1 KANSL3
GSTCD DTX3 H2BC11 SUGCT LOC100131532 AP4E1 LIPE LOC646934 OR7E156P TBXA2R PEX11A DCAF4 HLCS GTF3C4 LRAT RAB4B CACNA1S CCDC33 GMPPB MASP1 BRAF GPD2 MKRN2 RDH8 COPA
CHM HOXA2 FCAR SCRIB PSTPIP1 CSF2 HCFC1 GLI2 C1orf35 MARS1 PVT1 IL12B DPY19L1P1 FBXW10B CRHR2 EIF5B XPO4 ELAC1 ITGB4 EPB41L5 MAPK11 RITA1 IL13 EXOC5 HECW1
CFAP74 VWA7 IFNA21 POU6F1 SLC12A3 POFUT1 NOP14-AS1 DDX51 NTN3 SNAPC5 NAA40 LRRN2 PCDH11X KIF17 OGG1 LOC730227 STAM2 OSBPL10 PAFAH2 OR10J1 NPHS2 FAM182B RASAL2 WDR59 TAP2
BCO1 CLN6 KRTAP1-3 EPM2A NFATC1 RAB3GAP1 TPT1P8 LIMK1 EPRS1 ADCYAP1R1 PWP2 ACSM5 SLC19A3 PLCH1 PIWIL2 IL9R ZBTB7C CCDC93 IPO8 SNX16 CCDC40 ME2 ZFR2 IFT54 DNAH3

Down-regulated or lower (300):
SLC35A1, PF4V1, GDF5, KCNH1, RGS6, ONECUT2, OR1F2P, PPP2R5B, MKRN7P, RPLP1, H1-1, DENND6B, ZSWIM1, RBFOX1, RPS20, CABP2, KRT32, ZNF24, CACNA1B, KLHDC10, SNTB2, KLHL22, HTR7, HSD3B1, CDK5,
GOLGA8G, PRDM8, ONECUT1, LTB4R, PKD2L1, CLTB, ATOH1, CETN3, SPTB, DDR1-DT, DPF3, CHRD, TIMM17A, TYRO3, DBF4B, PLA2G3, CANT1, CCDC134, CSDC2, PRDM2, ZMYM4, TRPC4, HOXB9, BMAL1, SV2A,
DGKQ, MUL1, RRAGA, RNF17, SLC24A1, SULT4A1, SAGE1, ERC2-IT1, ZKSCAN4, FRAT1, NOS1AP, H4C6, ATP6V1G2, RABEP2, ACSL6, MEX3D, TRIM3, PEX12, TRIB3, FGF3, HTR7P1, RPUSD2, ETV2, RBM22, ROBO4,
C2orf68, ADGRA2, SPPL2B, JPH3, ATP2B3, ATP5MC2, LMO1, MIER2, RPL23A, SOX14, ANXA2, YJU2B, CHRNA4, LUZP1, BEAN1, PLEKHH3, RTF2, WRNIP1, RGS12, CHRNE, PDCD6, ZC3H7B, RPL3, KCNK10, RPL30,
CLP1, MLH3, SGF29, FBXO42, BFSP2, KCND3, CDH10, TPSG1, COQ8B, KRT19P2, BSDC1, SPECC1L, KCNJ14, RNF8, HTR6, CPNE6, TSKS, SCN10A, RBM34, LGALS1, OR2F1, DCAKD, KIR2DL1, GNAO1, ZNF510,
BMP10, SRSF11, GPR25, VPS53, RPL19, RANBP1, IKBKG, C17orf75, NFYB, TLX3, TNFRSF10C, BNIP3L, INHA, TMCO1, RPS13, KCNJ9, NUP133, TP53I11, ADCK2, EEF1A1, WASHC3, ADRA1D, IL5RA, FGF23, ST7L,
ZNF197, HEPH, PRKCE, INTS15, QPCTL, MINAR1, MTCH1, NTF3, OR2H1, MSI1, INSL6, ZNF16, ALLC, XRCC6, RPS10, ING2, VPS8, PHF2, ADGRE3, KCNAB2, VSTM4, EFNA2, GPR135, RPL39, NECAP2,
GTF2A2, MAN1A2, ST3GAL4, RPL9, CEP170B, PSG7, FRS3, MAGEC2, NDEL1, LAMA4, ADAM30, FBXL5, FAM32A, MTMR8, THAP3, RWDD2A, TBC1D29P, IGF2-AS, CXCR1, TRIM62, ZNF343, PCDHA5, JPH2, GPR137, RPL11,
CRYGA, MRTFA, KLHL25, NECTIN1, NPFFR1, PAX7, VIPAS39, COPS4, PPIL6, RPS15, OR7A17, COMT, PGAP2, PRAMEF10, SCP2, ARHGEF12, PRKN, GAS8-AS1, UBE2L6, PRDX2, RGS11, MAGEC1, RAB3D, FOXD2, GDF15,
CHRNG, OSM, SCIN, ATP8A2, SLC24A2, ANAPC13, FKBPL, PIGC, SRF, STOML1, HIC1, ACVR1B, STMN1, H2AX, GIPR, RPL22, FAF1, B3GALT1, ZHX3, H2AC15, CDC14A, PRKCG, BOK, KAT8, TMED10,
DENND2A, ADGRG3, ENOPH1, NVL, JMJD6, KISS1, LIMD1, TBC1D19, DGCR6L, TOP3A, ZNF174, PRKACA, INSRR, RPS6KA6, KCNF1, PLPPR2, ETV7, RRH, EPHA5, HTR3B, AFF3, SCAPER, LCMT1, MED27, TNKS,
SYP, TAC3, RXRB, PEX14, MEF2D, PRX, GK2, ZNF175, OXCT1, PRLR, CPS1-IT1, CYLD, RPL37, MTNR1A, PPY2P, FOXL1, SYN3, C1orf21, SCN2B, MVK, GNG3, FAM53C, KCNA1, NEUROG3, ZFP37

Set: NR2C1 knockdown 96h HEPG2
